Rifaximin_KATO III
Homo sapiens, Harmonizome dataset Tahoe Therapeutics Tahoe 100M Perturbation Atlas

Rifaximin perturbation in KATO III cell line (Tahoe Therapeutics)

Set type: drug perturbation
Association: gene-drug perturbation associations by differential expression of gene following drug perturbation
Measurement: gene expression by RNA-seq

Increased expression (100):
MAML2 HNRNPA2B1 APLP2 CEMIP SLC2A1 NPSR1 GMDS ITGA6 TNIK FAT1 CD46 VEGFA MYH9 PPP1R15A PCBP2 RPL7 EHBP1 HSP90AA1 SETD5 EEPD1 GPRC5A NFE2L1 ANO1 ESYT2 ANXA1
ANXA3 PGK1 KDM6A ATF7IP2 MED13 SHB ARF4 ADAM9 TPM4 ZCCHC7 FLNB HDAC9 ZSWIM6 IMMP2L DYNLT3 ITGB1 HYOU1 EGLN3 NCOR2 EIF4G1 TRA2B GRB10 AUTS2 PPIA SUPT6H
SUPT5H LRCH1 AFDN CCNY TMBIM6 YAP1 INTS6 AGAP1 BCLAF1 EIF4B RNASE1 YWHAG SLK HNRNPDL MACF1 HMGCS1 FRMD5 DNAJC5 ASAP2 ARFGEF1 CCNL1 PTPN12 DNAJB11 DDX60 ARHGAP32
DIAPH2 DENND1A TAF1 UBE2H EIF5 FOSL1 KLHL29 ASPH CDK19 EPB41L2 MBNL1 KTN1 MYL6 XKR6 RUNX1 MTUS1 TRPS1 RPS18 DNAJA1 SLCO1B3-SLCO1B7 GOLGB1 RSF1 FGD4 DPY19L1 FLNA

Decreased expression (100):
- HSPA5 (heat shock protein family A (Hsp70) member 5)
- GAPDH (glyceraldehyde-3-phosphate dehydrogenase)
- CEACAM6 (CEA cell adhesion molecule 6)
- TPT1 (tumor protein, translationally-controlled 1)
- HSP90B1 (heat shock protein 90 beta family member 1)
- TMSB10 (thymosin beta 10)
- AGR2 (anterior gradient 2, protein disulphide isomerase family member)
- ARL6IP1 (ARL6 interacting reticulophagy regulator 1)
- LOC112694756 (uncharaterized LOC112694756)
- FGFR2 (fibroblast growth factor receptor 2)
- H1-0 (H1.0 linker histone)
- GNAS (GNAS complex locus)
- PTMA (prothymosin alpha)
- CEACAM5 (CEA cell adhesion molecule 5)
- EIF1 (eukaryotic translation initiation factor 1)
- SCD (stearoyl-CoA desaturase)
- TAX1BP1 (Tax1 binding protein 1)
- ACTN4 (actinin alpha 4)
- KRT8 (keratin 8)
- CD55 (CD55 molecule (Cromer blood group))
- RAB1A (RAB1A, member RAS oncogene family)
- KDM3A (lysine demethylase 3A)
- RPS27A (ribosomal protein S27a)
- RPS6 (ribosomal protein S6)
- CTNNB1 (catenin beta 1)
- ARF1 (ARF GTPase 1)
- PDIA4 (protein disulfide isomerase family A member 4)
- HLA-C (major histocompatibility complex, class I, C)
- RPS24 (ribosomal protein S24)
- RRBP1 (ribosome binding protein 1)
- RPLP1 (ribosomal protein lateral stalk subunit P1)
- RPS2 (ribosomal protein S2)
- LLGL2 (LLGL scribble cell polarity complex component 2)
- COPB2 (coat protein complex I subunit beta 2)
- WDR45B (WD repeat domain 45B)
- TMC5 (transmembrane channel like 5)
- AHNAK (AHNAK nucleoprotein)
- HLA-E (major histocompatibility complex, class I, E)
- RPS3 (ribosomal protein S3)
- RPL34 (ribosomal protein L34)
- PARP4 (poly(ADP-ribose) polymerase family member 4)
- STAU1 (staufen double-stranded RNA binding protein 1)
- AHR (aryl hydrocarbon receptor)
- ARFGEF2 (ARF guanine nucleotide exchange factor 2)
- EPCAM (epithelial cell adhesion molecule)
- TM4SF1 (transmembrane 4 L six family member 1)
- S100A6 (S100 calcium binding protein A6)
- EXT1 (exostosin glycosyltransferase 1)
- S100A10 (S100 calcium binding protein A10)
- RPS25 (ribosomal protein S25)
- PRSS3 (serine protease 3)
- SEL1L (SEL1L adaptor subunit of SYVN1 ubiquitin ligase)
- SPTBN1 (spectrin beta, non-erythrocytic 1)
- HMGB1 (high mobility group box 1)
- IARS1 (isoleucyl-tRNA synthetase 1)
- TOP2A (DNA topoisomerase II alpha)
- SLC38A1 (solute carrier family 38 member 1)
- CANX (calnexin)
- LMO7 (LIM domain 7)
- NDRG1 (N-myc downstream regulated 1)
- GPX2 (glutathione peroxidase 2)
- ATM (ATM serine/threonine kinase)
- HM13 (histocompatibility minor 13)
- CD2AP (CD2 associated protein)
- ACTG1 (actin gamma 1)
- SSR1 (signal sequence receptor subunit 1)
- SLC25A36 (solute carrier family 25 member 36)
- RPL23 (ribosomal protein L23)
- ABHD17C (abhydrolase domain containing 17C, depalmitoylase)
- PPFIA1 (PPFI scaffold protein A1)
- GOLGA4 (golgin A4)
- MANF (mesencephalic astrocyte derived neurotrophic factor)
- TXNRD1 (thioredoxin reductase 1)
- TMEM123 (transmembrane protein 123)
- RPS19 (ribosomal protein S19)
- ATF5 (activating transcription factor 5)
- RPS8 (ribosomal protein S8)
- RPL4 (ribosomal protein L4)
- ALDOC (aldolase, fructose-bisphosphate C)
- ZC3H12B (zinc finger CCCH-type containing 12B)
- NCOA7 (nuclear receptor coactivator 7)
- FTL (ferritin light chain)
- UBB (ubiquitin B)
- RPL32 (ribosomal protein L32)
- OSBP (oxysterol binding protein)
- RACK1 (receptor for activated C kinase 1)
- TUBB4B (tubulin beta 4B class IVb)
- AP3B1 (adaptor related protein complex 3 subunit beta 1)
- IER3 (immediate early response 3)
- ASNS (asparagine synthetase (glutamine-hydrolyzing))
- BHLHE40 (basic helix-loop-helix family member e40)
- TNFRSF21 (TNF receptor superfamily member 21)
- S100P (S100 calcium binding protein P)
- TMEM45B (transmembrane protein 45B)
- UBC (ubiquitin C)
- CALU (calumenin)
- KPNB1 (karyopherin subunit beta 1)
- CADPS2 (calcium dependent secretion activator 2)
- ATP1B1 (ATPase Na+/K+ transporting subunit beta 1)
- NECTIN2 (nectin cell adhesion molecule 2)
